Organism: Homo sapiens
Source: Harmonizome dataset LINCS L1000 CMAP Chemical Perturbation Consensus Signatures
Set type: small molecule perturbation
Association: gene-small molecule associations by differential expression of gene following small molecule perturbation
Measurement: gene expression by L1000 assay

Increased expression (1):
- FASTKD5 (FASTK mitochondrial RNA regulator 5)

Decreased expression (2):
GAPDH ZDHHC6

Gene list: BRD-K32069250
